Gene list: ONECUT2
Species: Homo sapiens
Database: Harmonizome dataset CM4AI KOLF21J CRISPRi Gene Perturbation Atlas
Description: one cut homeobox 2. This gene encodes a member of the onecut family of transcription factors, which are characterized by a cut domain and an atypical homeodomain. The protein binds to specific DNA sequences and stimulates expression of target genes, including genes involved in melanocyte and hepatocyte differentiation. [provided by RefSeq, Jul 2008] (NCBI Entrez Gene Database, 9480)
Set type: gene perturbation
Association: gene-gene perturbation associations by differential expression of gene A following perturbation of gene B
Measurement: gene expression by RNA-seq

Increased expression (223):
NXPE1, SLC26A1, SLC46A3, BSND, SPINK1, FOXA2, BTLA, TM4SF1, HES3, UPB1, SIRPB1, AKR7L, SELPLG, TRIM60, CLDN9, PTPRQ, HDC, LIPK, OR2A1, DPF3, GJA9, TMPRSS11F, SRMS, SKOR1, CDKN2B,
DLX4, LACTBL1, SPDYE11, DLL4, MYO1G, TMC2, RPEL1, PRR29, IL18R1, STEAP4, FABP12, CPB1, GJB1, SIGLEC7, SLC30A2, LYNX1, TRPV6, TRPV5, CYP4F12, C9orf152, LCN15, UBA7, ARSH, GOLGA6L4, CATSPERH,
CPLANE2, PLAAT4, HTD2, SELE, C3AR1, ST6GALNAC2, ALX1, ALX3, MYH1, DUSP8, CCDC190, GARIN1A, SPMAP1, CSNK2A2IP, SPMAP2L, CIMIP4, MINDY4B, MYMK, LY6L, EZHIP, CLEC20A, CPHXL, ASB11, TMPRSS4, PCK1,
GSC, OR2L2, SLC9A3, IAPP, TLR4, IL6, TACSTD2, C10orf67, LDHAL6A, SAA1, IL1R1, SPATA22, IMPG2, SYT15, CSF1, DLK2, ZNF683, NPIPB8, PNPLA1, TAS1R1, SAMD11, CALCA, NANOGNB, MRLN, HTR2A,
PLA2G4E, CST7, IL12A, SLFN12L, SST, LRRC15, NTSR2, SLC7A4, AMER3, SLC17A8, MST1, FGF18, DHH, TEKT5, CTAGE9, BTNL2, KAZALD1, KLHL1, ADGRA1, GOLGA6B, HCRT, OLFML1, OAZ3, CPA3, TRIM55,
OR52K1, PRM1, TIGIT, MLC1, APOL3, KCNA5, ZPLD1, DNASE1L2, LAMB4, GGN, CACNG3, IRX1, MEPE, CXorf49C, TTC24, GOLGA8N, WFDC13, GPT, FGF7, PADI4, DAW1, ASAH2, CIDEC, LYPD5, FOXP3,
USP18, GPR146, TMPRSS12, TSPYL6, SERPINB7, TAPBPL, SULT2B1, MUC19, HOGA1, GPR171, NOS1, CDK5R1, DOC2B, CACNA1F, DHRS4, SLC15A5, SYVN1, NUP214, CELF2, OTX1, DDTL, PCDHA11, DCDC2B, FOXJ1, SLITRK3,
CASR, NCMAP, TRPM6, PCDHGB7, ZNF541, CSDC2, EBF4, FHIP1B, CADM2, ADGRA3, APLP2, WDR11, CALB1, PLEKHA5, SLC26A2, ACSS2, IMPACT, ROMO1, EMC1, PCDHA5, CRLF2, FGFR1, COL4A1, PTMS, RRP9,
SUPV3L1, CDC25C, CIMAP2, RINT1, RPL31, AXIN2, PTRH1, SHOC1, EYA4, TYK2, KLKB1, EMX1, GRIK4, ITGA3, ERO1A, KRTDAP, SERPINB6, NAPA, S100A16, RPS27, MED28, HBP1, LRRC57

Decreased expression (112):
PSMB6 MEIS1 GLRB MEI1 C20orf203 CCDC17 ZMYND15 PCDHGA9 TMEM229A ADAM33 APOL6 WNT9B GOLGA6L10 HAS1 LOXL4 F7 PTCHD4 SPON2 WDR64 DYDC1 TMEM204 SAMD5 SLC25A45 GDPD4 VAV1
AZGP1 DNAAF19 F5 BAHCC1 REC114 SHC2 GABRA1 RELN FBXL17 RENBP TMEM233 TBC1D15 RBBP6 SLC16A14 PHF7 NLN EEA1 OPN3 LY6E MPDZ EML5 HS6ST1 KLK8 TRPC6 MAGEA4
MCOLN1 EFNA1 FZD9 LEF1 TBC1D3L GSTM4 SDR39U1 EPHB6 FAM229A POMC ZSCAN2 MAP2K3 MRPL14 ARAP3 TCTA CALB2 CD2AP SNX22 RNPS1 EXD1 SLC13A5 SELENON VWC2 SLC8A3 CYB561D1
EOLA1 NKX3-1 SLA DAND5 FBXL6 PPIL1 ITGB1BP2 FAM178B MYH2 PRDM2 RBBP8 MAP3K2 LRRC47 TNFRSF10D ARHGAP11A BST1 FDFT1 LARP1B FBRS SCAP SMARCAD1 USP38 GAB2 SS18L2 GLRX5
HIP1 NUP62 GALM PPM1H JPT1 CEMIP2 HYKK SUMO1 NME3 ADSS2 RMND1 PARL
